Organism: Homo sapiens
Source: Harmonizome dataset LINCS L1000 CMAP Signatures of Differentially Expressed Genes for Small Molecules
Set type: small molecule perturbation
Association: gene-small molecule associations by differential expression of gene following small molecule perturbation
Measurement: gene expression by L1000 assay

Increased expression (63):
- F3 (coagulation factor III, tissue factor)
- DUSP14 (dual specificity phosphatase 14)
- CD55 (CD55 molecule (Cromer blood group))
- PDGFRA (platelet derived growth factor receptor alpha)
- PRSS8 (serine protease 8)
- FLG (filaggrin)
- IL1R1 (interleukin 1 receptor type 1)
- GLIPR1 (GLI pathogenesis related 1)
- WT1 (WT1 transcription factor)
- TGFB2 (transforming growth factor beta 2)
- PLAT (plasminogen activator, tissue type)
- MT1G (metallothionein 1G)
- SLC16A1 (solute carrier family 16 member 1)
- SEMA3C (semaphorin 3C)
- FHL2 (four and a half LIM domains 2)
- DCN (decorin)
- MOXD1 (monooxygenase DBH like 1)
- ANK2 (ankyrin 2)
- ASNS (asparagine synthetase (glutamine-hydrolyzing))
- HOPX (HOP homeobox)
- PALLD (palladin, cytoskeletal associated protein)
- MT1E (metallothionein 1E)
- DIPK1A (divergent protein kinase domain 1A)
- TXNRD1 (thioredoxin reductase 1)
- GOLGA8A (golgin A8 family member A)
- DUSP3 (dual specificity phosphatase 3)
- PLAU (plasminogen activator, urokinase)
- MT1HL1 (metallothionein 1H like 1)
- SERPINB2 (serpin family B member 2)
- 1060P11.3
- GOLGA8B (golgin A8 family member B)
- RHOB (ras homolog family member B)
- EFEMP1 (EGF-like fibulin extracellular matrix protein 1)
- KLF10 (KLF transcription factor 10)
- RGS2 (regulator of G protein signaling 2)
- ISLR (immunoglobulin superfamily containing leucine rich repeat)
- TACSTD2 (tumor associated calcium signal transducer 2)
- MFAP5 (microfibril associated protein 5)
- GADD45B (growth arrest and DNA damage inducible beta)
- ANK3 (ankyrin 3)
- CHIC2 (cysteine rich hydrophobic domain 2)
- GRAMD2B (GRAM domain containing 2B)
- ETS1 (ETS proto-oncogene 1, transcription factor)
- CCN1 (cellular communication network factor 1)
- SAMD4A (sterile alpha motif domain containing 4A)
- MT1F (metallothionein 1F)
- ACKR3 (atypical chemokine receptor 3)
- KLK5 (kallikrein related peptidase 5)
- MAFF (MAF bZIP transcription factor F)
- OXSR1 (oxidative stress responsive kinase 1)
- LDLR (low density lipoprotein receptor)
- AHNAK (AHNAK nucleoprotein)
- SLC7A1 (solute carrier family 7 member 1)
- MT1M (metallothionein 1M)
- CLDN3 (claudin 3)
- ATF3 (activating transcription factor 3)
- SGK1 (serum/glucocorticoid regulated kinase 1)
- MYC (MYC proto-oncogene, bHLH transcription factor)
- SLPI (secretory leukocyte peptidase inhibitor)
- JUN (Jun proto-oncogene, AP-1 transcription factor subunit)
- CPM (carboxypeptidase M)
- KCNK1 (potassium two pore domain channel subfamily K member 1)
- KLF6 (KLF transcription factor 6)

Decreased expression (27):
ATP8A1, CCNF, CDK2AP1, DDIT4, DUSP6, ERBB3, FABP4, FN1, GPX3, H2BC5, HES1, HSPA1A, IER3, ITM2A, LPL, LTBP3, MARCKSL1, MIA, PLCB3, PRR7, RGS1, SCG2, SERPINI1, TESC, THAP11,
TLK2, ZMYND8

Gene set: BRD-A55594068_-666_A375_6.0_h_10.0_um
